LJP009 MCF7 24H-SB-239063-10
Homo sapiens, Enrichr library LINCS L1000 Chem Pert

Set type: genes differentially expressed after treatment with a drug or compound
Resource: https://clue.io/

Up-regulated or higher (88):
MT1H, GAS1, HOXA5, CCN2, KRT6B, UCHL1, KRT5, ITGB6, SMAD3, RPS27L, FLRT3, MT2A, DHRS7, SLC38A2, AMOTL2, SERPINB3, S100A9, MEIS1, DDIT4, FAIM, IL6ST, YPEL5, PYGL, CSTA, PLSCR3,
STOM, UGCG, SLC38A1, THBS1, TNS3, KRT17, TTC3, NRIP1, NEBL, NPC1, GDF15, MMP7, ACKR3, SERPINB4, BNIP3L, CD24, TBC1D9, SIK1, MT1E, RND3, YME1L1, ITGBL1, GREM1, XIST, SORBS3,
RHOQ, SPRR1A, WIPI1, RPL38, MT1HL1, CSNK1E, CCNG2, CTSK, CYB5A, LYPD3, AQP3, CD93, TM4SF1, ERBB2, S100A2, VCAN, RCAN1, CD9, ADAM10, LY6D, SULF1, PHYH, MT1X, PLK2, PSCA,
PCYOX1, TRIM29, NEDD9, NR4A2, ALDH1A3, LAMA3, LXN, CCN1, PTER, NNMT, MT1G, LDOC1, CFI

Down-regulated or lower (32):
EPCAM, PDIA3, TAGLN2, HIRA, GALNT3, PEG3, CXCL3, UBE2S, SDF2L1, ID2, ITM2A, DLK1, LMO4, FLNA, MAPKAPK5, DTL, EPHA3, TMEM158, DPT, SLC7A11, CORO1A, A2M, CENPU, MGP, TSPAN8,
SHB, AP2B1, NEFL, VGLL4, PDLIM1, SUZ12, REEP1
